Gene set: CRCGN009_HEPG2_24H:H05
Species: Homo sapiens
Database: Harmonizome dataset Carcinogenome Chemical Perturbation Carcinogenicity Signatures
Description: hexachlorophene 2.5 um perturbation at 24 h in HEPG2 (Carcinogenome)
Set type: small molecule perturbation
Association: gene-small molecule perturbation associations by differential expression of gene following small molecule perturbation
Measurement: gene expression by L1000 assay

Increased expression (111):
UBQLN2 ALDOC FHL2 CYCS LCN2 PPARG DDIT4 TRIB3 TIMP2 INPP1 DNAJB2 GFPT1 CCDC92 ZFP36 CTSL RFNG PCK2 ADO IGFBP3 MTHFD2 EGR1 VAT1 EIF4EBP1 POLD4 SHB
BNIP3L KDM3A NPC1 GARS1 P4HA2 JADE2 EPHA3 ABHD6 AARS1 MBNL2 ANO1 TXNRD1 KIFBP RAP1GAP STAP2 LRP10 SQSTM1 TM9SF2 ITGB5 DIPK1A CNPY3 NFIL3 MTERF3 DUSP6 ARHGEF2
GRB10 HLA-DMA TCFL5 GLRX CLPX GTPBP2 FOXO4 NIPSNAP1 CHMP6 MMUT MVP IER3 CEBPD MYO1D AXIN1 RBM41 VPS8 TNIP1 CISD1 IL4R ABHD4 TMEM140 RSPH10B2 ATP6V1E1 CEACAM1
MICALL2 ACOT9 TBP GPATCH8 MAP7 TMEM184B VPS37B PTK2 NANOS3 ACAD10 USP6NL PDE8A HSPBAP1 SLC67A1 DUSP3 DCUN1D4 SHC1 ZMIZ1 CNDP2 MMAB TARS1 OXR1 HOOK1 WDR13 ATG9A
ZBED8 GPKOW SKIC2 AGAP1 IGF2BP2 BABAM2 AHR PMS2 RGL2 PI4KA KIFC3

Decreased expression (168):
PLEKHJ1, ISOC1, HSPB1, CCNB1, CDC20, MELK, RFC2, STMN1, MYBL2, ITGAE, PSRC1, LSM6, CDK1, TOP2A, BIRC5, PLK1, CCNA2, AURKB, SUV39H1, PCNA, SLC35F2, CHEK1, RPIA, GTF2A2, NFKBIA,
POLR1A, UBE2C, FAIM, NUP85, HYOU1, FIS1, G3BP1, ASF1B, TOR1A, NLRP2B, RNASE7, POLR2I, HAT1, CDKN1B, PEG10, CCDC86, GINS2, CDC25B, PARP1, DHX29, TSEN2, CDCA8, TK1, SLC7A5, LSM5,
TMEM109, MSH6, CENPX, ZNF274, MAD2L1, LBR, OIP5, MCM10, MYCBP, HSD17B11, DSCC1, GLOD4, HACD3, THAP11, TMED10, CDCA3, CPSF4, YKT6, FZD7, PCBD1, ANAPC15, DCK, LSM3, VDAC1, PPIC,
HSD17B10, DLGAP5, NUP62, TIPIN, CDPF1, MRPL39, WRAP53, MRTO4, PAGR1, CASP3, PXMP2, KIF11, ERCC6L, CKS1B, SS18L2, ELAC2, CDKN3, DBF4, GMNN, CD320, PSMG1, ADI1, BUB1B, PIK3R4, DERA,
GEMIN6, TATDN2, POP5, ERH, SLC35A1, SNRPF, CEBPA, MAP4K4, VRK1, BANF1, CDC6, MRPL12, TEDC2, MIS18A, RFC5, ZNF107, CCND3, ZDHHC6, TFDP1, CSK, POLE3, GINS1, DUT, CDC25A, PRPF4,
PDIA6, TP53RK, FANCI, HSPA14, LMNB1, CERS1, SGTA, SESN1, CSF3, CASP7, CENPM, SNRNP40, ENY2, LAGE3, SLC35B1, RPP38, PSMC3IP, PKIG, EED, TIMM10, FBXL12, LRIG1, PPIH, RAD54L, FBXO5,
RFC3, CHAF1A, NENF, TCERG1, SRSF3, SPDL1, DEPDC1, CHAF1B, SPOUT1, SLC5A5, ZWINT, ARF5, PSMB3, CNTFR, SPC25, CHRNB1, FEN1, EMC9
